Organism: Mus musculus
Source: Enrichr library Gene Perturbations from GEO
Set type: genes differentially expressed after knockdown, knockout, mutation or overexpression of the named gene
Resource: http://www.ncbi.nlm.nih.gov/geo/

Up-regulated or higher (363):
3010003L21Rik, 8030474K03Rik, A2m, Abtb3, Acta2, Adamts9, Adgre5, Adrb3, Agpat2, Akr1b8, Akr1c18, Alpl, Angptl2, Angptl7, Ank2, Anpep, Anxa1, Anxa8, Arhgap10, Arhgdib, Arhgef9, Asxl3, Atg7, AU015836, BC049692,
Bgn, Bicc1, Bmi1, Bmp4, Bmpr2, Braf, Brme1, C130073F10Rik, C77370, C87436, Calhm5, Cav1, Cbln1, Ccdc116, Ccdc3, Ccnd2, Cd34, Cd37, Cd44, Cdkn2a, Cltb, Commd3, Cpped1, Cubn, Dab2,
Dact1, Dazl, Dcbld1, Dgat2, Dnmt3a, Dnmt3l, Dock3, Dpp4, Dsg2, Dusp9, Ecm1, Edil3, Efhd1, Eif1ad7, Eif2ak3, Emp1, En2, Entrep1, Epas1, Epb41l1, Ephx1, Eps8, Esx1, Etfrf1, Etv4,
Eva1a, Exoc4, Exoc6b, Fads3, Fam114a1, Fam81a, Fbln2, Fbxo2, Fermt1, Fgf10, Fgf15, Fgf2, Fgf7, Fhl2, Fjx1, Flnc, Flrt2, Foxd1, Fzd6, Gabarapl1, Gabra4, Gata4, Gata6, Glp1r, Gm10351,
Gm17449, Gm5424, Gm5617, Golim4, Gprc5a, Gpx2, Grb10, Grhl3, Gria3, Grik3, Gsta3, H2aj, Hbegf, Hectd2, Hilpda, Hipk2, Hk2, Hmga2, Hoxa1, Hoxc12, Hoxc13, Hoxd10, Hoxd11, Hoxd13, Hoxd8,
Hpcal4, Hspb1, Htra2, Igf2, Igf2r, Igfbp5, Igfbp7, Igsf9, Il13ra1, Il1r1, Il1rl1, Il1rl2, Ildr1, Impdh1, Inhba, Inpp5d, Iqsec1, Itga5, Kcng3, Kcnj14, Kdelr3, Kdm3a, Khdc3, Kifc3, Kirrel2,
Klb, Kmt2c, L1cam, Lacc1, Lad1, Ldoc1, Liph, Llgl2, Lonrf3, Lox, Lpar6, Lrp2, Lrrc2, Ly6a, Ly6g6c, Lyz2, M1ap, Mael, Map3k20, Mboat1, Mcam, Meis1, Meis2, Mfge8, Mir9-2,
Mllt10, Mov10l1, Mpped2, Ms4a6d, Muc1, Muc17, Mymx, Myof, Nckap1l, Ndufb11b, Necab1, Nefh, Nfib, Nid1, Nkx2-9, Nlrp4f, Nodal, Nos1, Npl, Npnt, Npr3, Nr4a2, Nrk, Nrn1, Nxf7,
Nxt2, Pabir2, Pafah2, Pcolce, Pcsk6, Pde8a, Pdk4, Pepf, Ggt1, Pglyrp3, Phlda3, Piwil2, Pla2g10, Pla2g4a, Pla2g7, Plekhg5, Plk3, Plpp3, Ccn3, Plxna1, Podxl, Polr1a, Rbp4, Popdc1, Postn, Pou2f3,
Ppbp, Ppp2r2c, Pradc1, Pramel1, Pramel13, Prdm14, Prg4, Prkaa2, Prkar2b, Prmt8, Pros1, Prr23a3, Prrx1, Prxl2a, Ptgs1, Ptgs2, Ptk2b, Rab15, Radx, Rarg, Rbsn, Retsat, Ripk1, Ripk4, Rpl10l,
Rpl39l, Rps4l, Rsph4a, Rtn1, S100a4, S100a6, Satb1, Satb2, Sdr39u1, Sema5b, Septin14, Serpina3n, Serpinb1a, Serpinb5, Spic, Serpine1, Serpine2, Setmar, Sfrp1, Sh3kbp1, Sik1, Slc19a3, Slc1a1, Gda, Slc25a31,
Slc30a2, Slc35b4, Slc6a1, Slc6a8, Slc7a11, Slc7a1, Slc7a2, Slc7a7, Slco4a1, Smad7, Smarcad1, Smc1b, Smim10l1, Smo, Snai3, Sohlh2, Spmip4, Sptbn2, Sqor, Srgn, St8sia1, Stag3, Steap1, Steap3, Stk31, Stox2,
Stx17, Susd1, Syce1, Syndig1, Tacstd2, Tbx15, Tbx20, Tbx3, Tcl1, Tet1, Tet2, Tex11, Tex13b, Tex15, Tex16, Tfap2a, Tfap2c, Tgm3, Thbs1, Thy1, Timp2, Timp3, Timp4, Tm4sf1, Tmem150a,
Tmem43, Tmem54, Tmprss11d, Tmtc1, Tnc, Tnfaip6, Tnfrsf23, Treml2, Trim44, Trim6, Tslp, Txnrd3, Uprt, Usp5, Vcan, Wnk3, Wt1, Xlr3b, Xlr4c, Xlr5a, Zbed3, Zbtb10, Zc3hav1, Zcwpw1, Zfp229,
Zfp398, Zfp640, Zfp800, Zfp948, Zfp997, Zfp998, Zhx1, Zic1, Znrf2, Zscan4b, Zyg11a

Down-regulated or lower (237):
Cfap36, Bacc1, Tmem205, Fgf17, Vmn2r93, Ift81, Zcchc10, Glod5, Mir134, Ifi35, Tlcd2, Snord3a, Meg3, Tek, Ecsit, Sly, Mir302d, Crispld1, Cysltr1, Calcr, Ipo5, Acbd7, Fst, Snord118, 1700019A02Rik,
Wnt8a, Arf2, Calml4, Psme2, Uty, Gstm3, Pfdn5, Osgep, Cd68, Cer1, Gdpd1, Slain1, Sox15, Ube2b, Mir17, Cd59a, Ntn1, Ifitm3, Pcbd1, Mrpl45, Adprm, Slc25a30, Cln5, Mir17hg, Gpa33,
Trim37, Acap1, Actn3, Mir302a, Aim2, Igfbp3, Ldhc, Dynlt2b, Gstm6, Hey1, Sgce, Id2, Nnat, Nt5e, Pex13, Bdh2, Proca1, Sprr2a1, Nrcam, Tmem106a, Egln1, Usp26, Them5, Coq3, Sfi1,
Sema6a, Gbp6, Sp5, Gbp2, Snora21, Fzd2, Derl2, Mir18, Slfn5, Slc27a2, Mrpl22, Psmb8, Psme1, Cd274, Nipsnap1, Rps23rg1, Gpm6a, Gstm2, Snf8, Accsl, Crk, Pcsk1, Slc39a8, Krt8, Actc1,
Senp8, Mir92-1, Prpsap2, Ddit4, Glod4, Mir377, Hbb-bh1, Ca2, Zfp946, Gbp3, Dtx3, Serpinb9, Fabp7, Dtx3l, Zmat5, Armcx1, Gbp7, Fn3krp, Krt17, Commd1, T, Aldoc, Snord49a, Pisd-ps3, Sema3e,
Ramp3, Kctd12b, Mir302c, Bnip3, Pank3, Mir382, Aplnr, Nxf3, Fam162a, Fbxl3, Lpar4, Iqcg, Chst1, Mir15a, Nmi, Defa-rs2, Pafah1b1, Mxra7, Gab1, Ddx60, Lncenc1, Psmb10, Krt19, Trim12c, Frem2,
Gstm1, Zic5, Sprr2a2, Tgds, Rtp4, Ppp4r4, Tlr3, H2-K1, Oasl2, Rad51d, B3glct, Hnrnph1, Plgrkt, Rian, Nexn, Mir15b, Slc15a2, Eed, Prickle1, Clybl, Crlf3, Limd2, Plec, Capsl, Nt5c,
Tstd3, Cnn1, AI427809, Mir668, Hnrnph3, Egln3, Mir19a, Id1, Smoc1, Tmod4, Irf1, Wdr31, Brca1, Cbx1, Gbp4, AF357355, Mir367, Mir380, Gbp2b, Rac3, Slfn3, Irgm2, Lgalsl, Erap1, Dnd1,
Slfn10, Ebpl, Eya1, Uimc1, Mixl1, Ca3, Ldb2, Klf12, Mfap2, Ndufaf7, Gna14, Mat2b, Tgtp1, Tefm, Psme2b, Dhrs7, Wnt3, Mrps18c, Bbs9, Mir410, Asb3, Parp14, Idnk, Pim2, Klhl4,
Mzt1, H2-T22, Bbs5, Usp8, Syt5, Mir20a, Mir302b, Mep1b, Serpinb6b, Mir19b-1, St6gal2, Lhx1

Gene list: Eed KO mouse GSE49305 sample 1477
Study: GSE49305
